Silenced gene: EIF3A
Species: Homo sapiens
Database: CM4AI KOLF21J CRISPRi Gene Perturbation Atlas, Harmonizome

Up-regulated genes (326):
AADACL3, AAMP, ABCC2, ABHD3, ACAP3, ACR, ACTG2, ADAMTS18, ADAMTS5, AGBL4, AK8, ALDH5A1, ANAPC2, APOL2, ARHGAP31, ARHGEF33, ATAD3C, ATP1A4, ATP8B4, AVPR1B, BBS5, BHLHA9, BIK, BLOC1S3, BMX,
BRME1, BTG2, C10orf143, C16orf96, C1orf53, C5orf63, C7orf78, C9orf153, CACNA1E, CACNG5, CADM4, CAND1, CAPN13, CBFA2T2, CBLN1, CCDC138, CCDC178, CCDC92, CCER2, CCNI2, CD248, CD55, CD8B, CDC42EP1, CDK5R1,
CEACAM1, CELSR3, CFAP52, CLCN3, CLEC4C, CLEC7A, CNOT11, CNOT7, COL25A1, COL5A3, CORO6, CORT, CPHXL, CRB2, CRIPTO, CRISPLD1, CRTC1, CYP2C8, DACH2, DACT3, DCAF4L1, DEPDC7, DGAT2L6, DLL1, DNAAF19,
DNAH10, DNAH7, DNAH9, DNAI2, DNAJA2, DPEP1, ECM1, EFCAB10, EFHC2, EHF, EIF4EBP2, ENG, EPHX4, ESYT3, ETFBKMT, EYA4, F3, FAM133B, FAM178B, FAM186B, FAM240A, FGFR1, FLVCR1, FOXL2NB, FOXO4,
FOXP2, FZD1, FZR1, G0S2, G6PC3, GABBR2, GABRR1, GALE, GCNT7, GDF9, GEM, GEMIN4, GEMIN5, GFAP, GLB1L, GLDN, GLI4, GLIPR1L1, GLYCTK, GNPTAB, GPD1L, GPR18, GRSF1, GTF2IRD2, H2AC16,
H3C4, HCFC2, HCN3, HEPHL1, HERC4, HGH1, HNRNPLL, HOPX, HPSE, HTR2B, HYPK, ICAM5, IFIT1, IGSF11, INPP5J, INSYN2B, JHY, JOSD2, JPH2, KCNAB2, KCNC3, KLHL21, KLK14, KLK5, L2HGDH,
LAMC2, LDHAL6A, LGALS14, LGALS3BP, LIF, LLPH, LMTK1, LOC102723564, LRATD1, LRIG2, LRPPRC, LST1, LYPD3, LYPLA1, MAP3K7CL, MAP7D2, MASP2, MCF2, MEOX1, MIEF1, MPPED1, MROH7, MROH8, MSC, MVP,
MYO1G, MYORG, MYT1, NABP1, NAGA, NANOGP8, NCOR1, NECAB2, NEURL4, NLRP2, NOVA2, NPIPA1, NR4A1, NR4A2, NTSR1, NUDT16L1, NUDT6, OARD1, OLFML2B, OR2A14, OR56A1, OR5H2, PADI3, PAQR6, PARP9,
PCDH10, PCDH19, PCDHA4, PCDHB12, PCDHGA6, PCDHGA9, PDCL2, PDE3A, PDP1, PDZD7, PGAM1, PGAP3, PGD, PLA2G1B, PLAGL1, PLEKHB1, PMP22, PNMA8A, PNMT, POM121L2, POU2AF1, PPP1R14B, PPP1R3G, PPP3CA, PROKR1,
PRSS50, PTCH2, PTGER4, RAI2, RELT, RFX4, RNF43, ROPN1L, RPS29, SCAND3, SCARA3, SCG2, SERPINA5, SETD2, SGF29, SGSH, SH3BP5, SHOX2, SLC16A13, SLC19A2, SLC22A13, SLC22A3, SLC25A45, SLC26A6, SLCO2B1,
SMC1B, SMIM47, SNX31, SOAT1, SPA17, SPATA9, SPDYE12, SPDYE9, SPINK2, SPMIP2, SPMIP9, SPNS2, STKLD1, STX19, STX1A, SYCE2, TACSTD2, TAF2, TAF7L, TAOK3, THAP10, THOC5, THSD1, TIGD2, TLCD2,
TMEM154, TMEM187, TMEM215, TMEM223, TMEM238L, TMEM253, TMEM276-ZFTRAF1, TMEM45B, TMEM52B, TMEM79, TMPRSS5, TNFRSF1B, TNS2, TOMM22, TOR2A, TP53INP2, TPTE2, TRIM17, TRIM54, TSPAN10, TSTD1, TTC21A, TUSC1, UNC80, USP2,
VIL1, WDR72, WNT4, YPEL2, YY1, ZBTB12, ZCCHC18, ZDHHC13, ZKSCAN3, ZNF175, ZNF225, ZNF25, ZNF285, ZNF43, ZNF446, ZNF449, ZNF491, ZNF570, ZNF582, ZNF610, ZNF707, ZNF804A, ZNF853, ZNFX1, ZP3,
ZSCAN31
